# Genes Changed In Dorsal Root Ganglia Of Dox Treated FRDAkd Mice At 20 Wk GSE98790

Organism: Mus musculus
Source: Enrichr library HDSigDB Mouse 2021
Set type: gene signatures collected for Huntington's disease research
Resource: https://www.hdinhd.org/

Genes (23):
Aldh1a3 C1qb C1qc Cfl1 Clec7a Col15a1 Csrp2 Ctss Emid1 Gpnmb Gucd1 Mmp12 Mmp2 Ms4a7 Ogfr P2ry14 Steap4 Trem2 Trmt6 Tug1 Tyrobp Ulk2 Usp18

Study: GSE98790
